# MRPS27

Organism: Homo sapiens
Source: CM4AI KOLF21J CRISPRi Gene Perturbation Atlas, Harmonizome

Up-regulated genes (275):
A1CF, ACOX2, ADAM20, ADGRA1, AGPAT4, AGR2, AIP, ALG10B, ANGPTL3, ANK2, APELA, ARFGEF3, ARL13A, ASCL1, ASIC4, ATG4A, ATOH8, ATP13A4, ATP2B3, ATXN10, AVPR1B, AZGP1, BAIAP3, BGN, BTG4,
C10orf90, C11orf91, C1QTNF3, CABCOCO1, CASKIN2, CASP4, CATSPERT, CBLN2, CBY2, CCDC69, CCDC70, CCDC80, CCDC87, CCL27, CD22, CD99, CDCA8, CDH17, CEACAM8, CEBPE, CEL, CEND1, CEP104, CFAP418, CNTF,
CNTN6, CRYGA, CSAG2, CSHL1, CT55, CXCR4, CXorf58, CYP2C9, DCT, DDHD2, DGKZ, DOK2, DPEP2, DPF3, DRP2, DUSP8, DUSP9, EAPP, EIF4A2, ELOVL7, ENDOU, ENTPD4, ENTREP1, EPX, ESYT2,
FAM161B, FAM240C, FBXO6, FCAR, FCN3, FGF19, FOSB, FOXN4, FSTL5, FZD1, GAL, GAL3ST2, GALNTL5, GBP6, GLIPR1L2, GMNC, GPANK1, GPR149, GPR150, GPR21, GPR33, GPR61, GPT, GRAMD1A, GUSB,
HELLS, HINT2, HNRNPK, HSD17B8, HTR3B, HTR3E, HTR6, HUS1B, HYDIN, IGIP, IGSF9B, ITGA11, ITIH2, ITIH6, IYD, KCNA1, KCNE4, KCNN3, KDR, KIAA0586, KIF12, KLK11, KLRF1, LAMA2, LBP,
LGR5, LHX3, LMOD2, LRRIQ4, MARCOL, MARS1, MCRIP1, MED30, MIA, MIER1, MMP12, MMP23B, MS4A1, MS4A12, MT1X, MUCL1, MYH7B, MYL12B, MYL2, MYSM1, NAF1, NELL1, NFASC, NFIX, NLGN4X,
NPFFR1, NPIPB8, NT5C2, NXPE2, ODAPH, OLIG1, OLIG2, OPRL1, OPTC, OR13J1, OR2A25, OR52N5, OR52P1, OR56A4, OR6C2, OR9H1, OSBPL1A, OTUD6A, P2RY8, PCDHGA7, PCDHGB4, PDIA5, PHC2, PHF5A, PITX3,
PKD2L1, PLAAT3, PLCXD3, PNMA5, POF1B, POLN, POPDC3, POU4F2, PPFIA1, PPP3CC, PRELP, PRND, PRSS57, PTPN20, PTPN4, PTPRR, QTMAN, RAB6C, RAB7B, RALGAPA2, RASA2, RBM3, RGCC, RGL4, RGS17,
RGSL1, RILPL1, RIN1, RTF2, RTL5, RTN4RL1, SAA1, SAMD12, SAMD7, SBSN, SCGB1A1, SCN10A, SCNN1B, SDR16C5, SEMA3G, SEPTIN11, SIDT1, SIGLEC5, SLC12A3, SLC25A18, SLC25A34, SLC25A41, SLC25A47, SLC26A9, SLC2A5,
SLC34A1, SLC35A5, SMPX, SNTN, SPINK9, SPINT3, SRD5A2, SRGN, STARD7, TAGLN, TAPBPL, TAS2R19, TBC1D26, TCEA1, TCEAL4, TFAP2A, TIPE3, TMED3, TMEM191B, TMIGD3, TMOD4, TRPV6, TSPAN1, TSPAN32, TSSK1B,
UBA7, UBQLN3, UCP1, UNC93A, URB2, VAT1, VCAM1, VIPR2, VPS41, VRK2, WDR64, WDR87, WFDC6, WIZ, ZAP70, ZC2HC1B, ZC3H18, ZCCHC2, ZCCHC4, ZNF132, ZNF503, ZNF511, ZNF534, ZNF716, ZNF8
